GOLT1A
Homo sapiens, CM4AI KOLF21J CRISPRi Gene Perturbation Atlas, Harmonizome

Up-regulated genes (255):
ABCG5, ACER1, ACTL8, ADGRA2, AGXT2, AK6, AKR1B1, AMOTL1, ANKK1, AQP1, AQP7, ASAH2B, ASB10, ATP10B, ATP4B, ATP6V0C, BARX1, BCAS1, BDKRB1, BHLHE40, BOLL, BRF1, C20orf144, C2CD2, C6orf58,
C8orf48, C8orf89, CABP7, CACNA1F, CASQ2, CBLN3, CCDC107, CCDC116, CCR4, CD36, CD48, CDCA3, CEMP1, CFAP65, CFI, CHRD, CIAO1, CIDEA, CIPC, CISD2, CLEC19A, COPS2, CORO6, CREM, CRYBB3,
CTRC, CYP4A22, DBX2, DCAF8L2, DIPK1C, DIPK2B, DKK1, DNMT3B, DPRX, EBF3, ECEL1, EIF3M, ENPP4, ERP27, EVPLL, EXOC3L1, EXOSC2, FAM177B, FAM186A, FBXO40, FBXO46, FMNL2, FRMPD3, FUT3, FXYD7,
GALNT14, GALNT15, GALR3, GIGYF1, GJD2, GLRX5, GMNC, GNA15, GOLGA7B, GOLGA8M, GOLPH3L, GPBAR1, GPN2, GPR12, GPR151, GPR62, GPRC6A, GREP1, GTF3C3, H1-6, H2AC6, H4C12, HAPLN3, HEATR9, HES2,
HLA-DQB2, HMBOX1, HRG, HSPB6, HTR3C, IBSP, IGFL2, IL22RA1, INTS1, IQUB, IRF2, ISCA2, ITGA7, ITIH4, KCNN4, KCNQ5, KLHL6, KLLN, KREMEN2, LCN15, LCNL1, LGALS7B, LIPJ, LOX, LRRD1,
LRRN4CL, MAGED4, MAGOH, MAMDC4, MAP3K19, MAPRE1, MBD5, MCEE, MCM7, MEIG1, MESP1, MGMT, MIB1, MKRN3, MLF2, MROH5, MS4A6E, MYOM3, NACA2, NCS1, NELFB, NHLRC4, NLRP6, NMUR1, NOVA2,
NPIPA5, NPIPA6, NUDT12, NUTM2A, NUTM2B, ODAPH, OIT3, OLIG3, OR5H14, OR8G5, OR9A2, OVCH1, OXT, P2RX2, PADI4, PAK1IP1, PARVG, PCDHB4, PCDHGB1, PDE6C, PDZRN4, PEAR1, PHB2, PLXNC1, PMCH,
PNLIPRP2, PON3, POU1F1, POU2AF1, PPIH, PPP1R27, PRICKLE4, PRR29, PRR35, PRR4, PRSS21, PRSS55, PRTN3, PSD2, PTGER1, PXT1, RACGAP1, RAG2, RFPL3, RHAG, RHOV, RIIAD1, RLN3, RNF128, RPL34,
RSL1D1, RTN4RL1, RYBP, S100G, SAA4, SCAMP2, SDSL, SFTPB, SHBG, SHCBP1L, SLC16A6, SLC7A2, SLITRK2, SMIM22, SNUPN, SOAT2, SP5, SPACA1, SPAG6, SPATA31H1, SPINK4, SPMAP1, SPMAP2L, SPRR2F, STOML3,
STYXL1, TBCD, TEKT2, TEX13C, TGM1, THOC2, THYN1, TMA7, TMEM215, TMEM52, TMEM69, TMEM86A, TRAPPC11, TSPO2, TUFM, UBA2, UBA6, USP26, UTP23, VCF1, VIT, VTCN1, ZAR1, ZBTB16, ZC2HC1B,
ZC3H10, ZFP92, ZKSCAN7, ZNF500, ZNF780A
